Organism: Homo sapiens
Source: Harmonizome dataset Carcinogenome Chemical Perturbation Carcinogenicity Signatures
Set type: small molecule perturbation
Association: gene-small molecule perturbation associations by differential expression of gene following small molecule perturbation
Measurement: gene expression by L1000 assay

Increased expression (1000):
RAP1GAP, FOXO4, PLA2G15, WFS1, GAA, ST3GAL5, HMOX1, LGMN, MCOLN1, PTPN1, NUCB2, PHKG2, DNM1, SKIC2, RBKS, FOS, RMC1, BNIP3L, SPSB3, DNAJB2, CDPF1, DFFA, CASP9, RTF2, GET1,
TBC1D10C, FGFR4, KCTD5, INSIG1, DYRK3, RING1, CLBA1, COMP, RAB4B, TESK2, TMEM50A, SERPINE1, NOSIP, RNASE7, SNAP29, STAT3, VPS8, FIG4, H2BC21, GNAI2, HDAC5, SPATA2L, RAB3A, DNAJB1, ATG2A,
ALDOC, DCUN1D2, IGF2R, HMG20B, ANO10, KLHL26, STAT1, SSBP2, YIPF1, CCNA1, VPS11, CALCOCO1, TRIM62, CSRNP2, ASB6, INSR, CCDC28A, LCMT1, TIMP2, HECTD3, USP20, MAOB, AAMDC, GCC1, NXPH4,
WDTC1, VAT1, ARHGEF18, SDF2, TKTL1, ATP6V1E1, CNPY4, PDE6D, GDI1, WDR19, IDUA, SQSTM1, TOR1B, WIPI1, SMYD3, ATF3, UNC13A, ADRA2C, LIN37, PGPEP1, FCHO1, PBXIP1, INPP5K, EGR1, ATG4B,
FAM117A, CEMIP2, TEX2, DHX16, GNAZ, UNC5B, STIMATE, STX5, BMP4, SENP2, ABCA7, APBB3, CTSA, SYF2, CLEC16A, KIF3B, FDXR, LDHC, MKNK1, PCBP3, TM7SF2, INHA, FBXO2, GAGE8, CARMIL1,
EFHC1, ID2, INTS11, OCEL1, LMF1, GNG7, BBLN, GOLGA7, CDK5, MPPED1, PAF1, POLD4, CIRBP, CADM1, BICRA, TUBB2B, YJU2B, PKIG, LRPAP1, TTLL1, DNAH3, PAOX, MAPK8IP2, ISG15, TRAPPC6A,
MARCHF2, KCTD17, PLEKHO2, TLR5, APBB1, CDK5RAP3, GAL3ST4, FYN, SH3GLB2, SLC25A4, IZUMO4, ALAS1, CDK19, ROGDI, FXYD7, EXOC3, TCFL5, ZNF331, APLP1, CSPP1, IGFBP3, ADGRL1, HINFP, KATNB1, OTUD3,
GALNS, CRX, CYB5R3, CYB5R1, STX1A, SYP, CEP131, GARRE1, ACTL8, ABCF3, WHR1, ACTR5, NFS1, RAB6B, GOLGB1, UBE4A, PTPRT, AKR7A2, SETD3, NPC1, IFT20, GMCL1, ESS2, MAP1LC3B, ACAD10,
MEGF8, PHC1, MTMR14, PPFIA3, ENAH, PRAF2, LIG4, FRAT1, ADCYAP1, TMEM59L, ADARB2, BAHD1, PEPD, PWWP3A, TUFT1, MAGEA9B, CLCN7, CD101, TRIM45, CACFD1, GABARAPL2, TUBB4A, WRAP73, PRSS23, TRIM36,
CYB5R5, CETN1, ADRA2B, IRF2BP1, GSTM4, HSD3B2, SERPINA5, YBX2, SLC8B1, STX7, PDZD7, ZCWPW1, GRN, TMPRSS15, ALX3, GTF2B, AGBL5, UAP1L1, ASMTL, SNTA1, RNF114, NPHP4, CUTA, SLC25A44, ZC2HC1A,
ARSA, CYP17A1, ELAVL3, LILRB5, TSPY2, VPS16, LZTR1, CDK11A, CCS, KCNMB4, OSBPL2, PZP, CD3E, TCP11, TMEM53, CTSF, ASAP3, TSNAXIP1, DLX2, PSMD4, ZNRF4, DKKL1, MSI1, PI4KA, SMPD1,
ACAA1, EXTL2, MAST3, KCTD13, NPTXR, PPME1, ZNF394, SMIM40, SPRING1, SLC17A7, IFT52, MOSPD3, SNAI1, KLHL21, MTOR, PLD3, GPR137B, SHCBP1L, MAP6D1, ARHGAP4, AGO1, CYP21A2, DNMT3A, PIERCE1, AKAP4,
RNLS, NALF1, CCDC30, CFAP44, LUM, SIK2, PALM, RFPL3, DDX27, WIPI2, SNIP1, BRD9, TEX14, CCDC92, SDK2, JUND, ZBTB40, ZSWIM8, SYN1, DMPK, KLK1, HPCAL4, SSTR3, SPTBN5, WNT11,
PFKFB2, MMP24OS, UBE2L6, TP53BP1, NIPSNAP1, MYL9, SIN3B, CEP72, NOS1AP, NR4A3, TLE6, NISCH, GSDMB, NAB2, AP3M2, H2AC6, RASGRP2, RRAGD, GPATCH2L, CDIPT, COL21A1, WDR45B, PIK3R4, TCTN1, PRAMEF12,
MACO1, ISYNA1, CMTR1, PSG7, PLCG2, ST8SIA5, ATG101, GPC1, MAGEB2, DNAI4, BSDC1, STX12, RUBCN, HADHB, CEBPE, DOK7, TUT1, CACTIN, ATP1B2, SCPEP1, NGB, OR10H1, RASL11B, NFKBIL1, TAF1C,
ZBTB22, CHKA, HTR6, LIN7B, VAMP7, DCAF13, SCCPDH, RNF122, CXCR4, KCNJ5, HUNK, WDR7, CORT, FDFT1, PIP5K1C, MCOLN3, MAN2B1, GDAP2, ABCB9, KLHDC4, CIB2, TTLL3, ZER1, P2RX3, SLC9A5,
GNA11, PSMD2, SLC22A17, RASAL1, ABCC10, WASHC5, ZNF280A, COLQ, ZNF224, ZNF222, MAP3K3, SUSD4, KDM6B, ZNF277, SPAM1, FARP2, COLGALT2, GRM6, MARK4, SHC2, LAMC3, TNFSF9, YPEL5, MC1R, CCDC87,
BBS9, NXF2B, NIT1, MC4R, NDOR1, KLHDC10, MC2R, SAP25, KIF5C, KATNIP, UFD1, DDX24, ASCL3, SDHA, VWA5A, SNED1, CLTCL1, BPGM, CDKN1C, SNTG2, IFT27, KRT12, DIABLO, ABCG1, DZANK1,
EFR3B, CALU, ABCD3, CDK5R2, CCNL2, ARFIP2, NAA11, FUCA1, SEMA4F, NXF3, SDC3, CYP11B2, KRT3, ARHGAP33, EPHX1, CYSLTR2, POLR2J3, SCGN, CFAP69, DCTN1, TMPRSS5, VAMP1, TBPL1, COL1A1, TMEM74B,
IFT88, CACNA2D2, TRAFD1, SLC34A1, CST8, HRH3, GCAT, WHRN, ABCA1, ACAD8, TTLL7, NCF2, CNNM2, VASH1, NDUFB5, PLA2G6, NOCT, SLC38A12, PIK3C3, PDE1C, RAD17, GCC2, DHX40, HSPA1A, ITFG1,
PKD1, INKA2, TRIM37, PLAAT3, SPANXB1, SSPN, CTIF, ETV5, BICDL1, GCDH, MFGE8, PCMT1, OS9, EPB41L2, PHF7, TBC1D17, CTAG2, CANT1, KIAA0040, PEX16, OR10H3, FAM90A1, KHDRBS2, TRPV6, MCCC1,
CACNG2, FTSJ3, ZKSCAN5, GNL1, KDM5A, G6PC2, MYO16, AKR7A3, TFRC, CBX4, MADD, EFHD1, CKB, TRIB1, OSBPL9, SPATA2, BIN3, ZMIZ1, CARD9, CCDC57, FASTKD5, MAPK8IP1, ATP6V1D, CBX7, SMR3A,
ZNF79, DNAJC6, CHMP1B, ZBTB48, CEP104, UCMA, H1-2, P2RX1, PPP2R5B, BCL9, CRYZL1, GNS, INHBC, SLC28A1, RNF103, GSTA3, IFI6, PFKFB3, CLCN6, DNAH2, EIF2D, SEMA6B, MAPRE2, SLC2A6, TRAPPC14,
CMKLR1, PTP4A3, HABP4, SLC8A2, MAGEC1, ZNF536, COL5A1, TRIM24, COG2, TECPR2, WRNIP1, DNAI1, PEG10, ZCCHC24, POLG2, SEPHS2, TUSC2, IRGQ, PLPP6, RFX3, CPLX3, KCND1, PSEN2, IFT54, RBMY1J,
JAM3, NFIL3, FBXO42, ACLY, AP5Z1, OSBP, GNA12, BET1L, PKDREJ, LSM14B, RNF5, SULF1, NGFR, DOK1, NRCAM, IQCC, VAV1, MICALL2, AQP2, UBXN1, GSTM3, CHGA, HIP1R, NEDD9, MKRN3,
ICAM5, MTCH1, BMP3, PRAMEF13, HSD17B8, SERPINI1, LOC102723713, CELF3, CD83, GPX4, UBTD1, ABHD8, SLC25A1, STK38L, OBP2A, DNAAF11, MALT1, SRCAP, RGS16, MAGEA8, TDRKH, TPST2, MRNIP, CATSPER2, FGF9,
EMX1, IFFO1, MMAB, AGAP1, MFSD1, ALDH4A1, HSPA1B, PRR36, CHRNA10, RER1, TBX4, PLXND1, RTN3, MNX1, TRAPPC9, LGI2, VPS13B, MXI1, ABCA2, SLC36A1, PDK2, ATOSB, C3AR1, DGCR2, SLC9A3,
AMN, METRN, GADD45B, NSFL1C, HAGH, MSH5, GLI1, SLC2A4, IL11, NEO1, AGER, PIEZO2, IL1RAPL2, GPR37L1, ZNRD2, NDNF, NTRK1, STX2, TPPP, UCP2, IL1RAPL1, TEX13A, GAS6, DAB2, C2CD2L,
ITIH4, PNPLA2, GSTM2, NPC1L1, SLC26A1, YIPF3, NME7, SS18L1, KCNA10, PPP4C, PHF20L1, SPSB1, SENP5, RSU1, SPAG8, GALT, ZNF324, CALCOCO2, ZDHHC14, SLC25A20, ZBTB17, IER3, MOCS1, SEPTIN5, BRINP1,
ELOB, ITM2C, ACD, LAIR1, WFDC1, TBXA2R, TPSD1, SLC7A9, B3GAT1, SEMA6D, SPIN2A, SURF1, OR1E2, PINK1, ARL3, CHST12, XAB2, ROM1, BAIAP3, TSC1, POFUT2, KIF17, TAF4B, ARID5A, ARID5B,
TOP3B, PAMR1, HAMP, ITIH5, PLPPR2, NME5, IRF7, C2CD3, ZNF415, HBE1, ACTL7B, YPEL1, OXT, FAM50A, OR12D3, MYL10, ADAM21, PIGT, MAPK8IP3, ZBTB44, NR5A1, TXNRD1, WBP1L, PSENEN, GTF2F1,
CPSF4, COMMD9, KIF1A, TMEM8B, POM121, DLGAP4, FOSB, N4BP3, FAM8A1, VRK3, TSHZ2, SEMA3G, ZKSCAN3, SLC5A2, RUNX3, PACS1, PPARD, XYLT1, CYP11B1, LRCH4, NFATC4, ALPG, DMWD, PRSS50, TMEM127,
CRYGB, AFF3, TSGA10, PLAC1, SOCS4, PHF1, LHPP, ZNF446, ZCCHC14, NPY4R2, BCORL1, CRISP2, ADAMTS5, RB1CC1, PPP1R16B, CDH22, COLEC12, LUZP4, OTOR, SLC7A10, TMCC2, NECAP2, MLF1, MYLIP, GMEB2,
MARCHF3, ACSBG2, PIK3R3, SLC31A2, MAPRE3, ABHD17A, RRAGC, GDPD5, STAT2, KISS1, CDC37, SEPTIN4, SHISAL1, HBP1, CSF1R, PARD6A, KIF5A, ING4, DOC2A, SERINC1, NPL, SMCP, MATN3, TULP2, RELB,
SLC22A13, DRC9, LOC124900388, ODF2, ZPBP, TTLL10, ZIM2, CA8, ZNF10, CNTN2, NQO2, HAND2, FAM174B, CLDN9, TMEM35A, VAMP3, CCL3L3, PTTG1IP, FAT1, ADAP2, CTF1, GLT8D2, ANKS1A, CYTH4, TCEAL2,
SRP14, UBQLN3, PSG2, OR2H1, TNFRSF11B, SAMD14, SLC22A8, ZFR2, IQSEC3, CYBC1, DGCR6L, KAZN, RGS6, CRYGA, CLUL1, DLX4, CT55, PLEKHO1, TRIM11, ZNF444, SMIM29, CPED1, DHX57, ZNF304, CDKL3,
OXCT2, CDADC1, GRIK1, NTNG2, GPR162, BGN, NAIP, GFM1, HMGCL, PSPN, CHST4, COL11A1, ST8SIA4, NR0B2, OLFM4, ZNF778, ABHD6, GPATCH3, MXRA5, OGFOD2, NTSR1, ANAPC2, KCNK10, STXBP1, RBBP5,
CCR9, OSR2, SEMA5A, CDC34, DHRS2, SLC6A16, ALAD, KIAA0319L, ZMAT5, IL9R, ZFAND3, DAZL, MAN1C1, SRGAP2, SLC2A11, RPS6KA2, TRIM23, EPHB6, TRPM6, SLC7A7, CST2, TGFB2, BIRC7, INA, MAPK11,
KIFAP3, PCDH17, WNT2, SLC35E2B, DDX25, PLA2G2D, HSPBAP1, CRK, SCARB1, BEST1, KIDINS220, AURKC, KIF3C, ITGAX, KLK14, DUSP9, PRKACG, PDCD6, TRAM2, CHRNG, CLDN14, NR4A1, FBLN2, ITPR2, KRT83,
LMAN1L, SBDS, LOC107987462, PARD6B, ULBP1, OR2F1, PRSS53, ACOT13, PAPSS1, RAB3B, COG4, PRM2, PGK2, PHKA2, TMEM164, AIPL1, OR10J1, BAG6, SERTAD3, USB1, NPHS2, SYNDIG1, CEBPA, SPATA7, CLCN2

Decreased expression (1000):
DDIT4, PSMB8, CCNA2, SLC35F2, DCK, TCERG1, FOXM1, MAD2L1, KRT14, KIF4A, CDC25B, CDC20, KIF14, POLE2, PLK1, KIF20A, UBE2C, FABP5, CCNB2, PCBD1, SUV39H1, CDK1, ADI1, NFKBIA, MYC,
HMGB2, HSPB1, TOP2A, ELOVL6, MSN, C1QBP, LPGAT1, ASPM, HMMR, TMEM109, KEAP1, INPP1, DLGAP5, DCTD, CRTAP, BIRC5, MICALL1, KIF11, ZWINT, PRC1, AURKA, DEK, STAP2, CDK4, DHRS7,
PGM1, TLCD3A, FXN, MGST2, TACC3, BASP1, DEPDC1, TTK, INPP4B, SQOR, NUP85, CDCA3, MELK, SYPL1, MLLT11, ABCE1, NUSAP1, MCM3, TIMM9, SPDL1, CENPA, PUF60, PBK, PFN1, SPAG7,
SORBS3, TM9SF3, RACGAP1, TPX2, MYBL2, VBP1, LMNB1, BLCAP, HJURP, MRPS7, DERA, SYNE2, CHEK2, H2AZ1, FHL2, NCAPH, ANP32B, LBR, STMN1, MORC3, ANXA7, UQCR10, DNAJC9, MRPL58, HOXA5,
CEP55, CKS1B, ASCC3, HDAC2, IRAK1, MRPL12, SMAGP, CHEK1, NRIP1, IARS1, EXOSC8, ADH5, NSMAF, SPC25, TEX10, MAK16, HSPD1, PSMB6, NOP16, SHCBP1, MAP4K4, CD81, HNRNPA2B1, IGFBP6, FOSL1,
GAR1, CTSL, CLN6, NMI, POLA2, HMGB1, PMF1-BGLAP, CDCA4, PUS1, WDR43, PPRC1, KIF23, MRPL3, CDKN3, ALDH3A1, PRPF38B, PSMG1, FBXO5, RAN, PCLAF, NEIL3, ACOT9, RFX7, NFKB1, PPP1R14B,
TROAP, HNRNPM, SUCLG2, FIS1, HNRNPAB, CNDP2, ACOD1, TSPAN4, PYGL, KIF15, TRIP13, RAD23B, NIT2, ATF5, MKI67, SRSF2, TSEN2, CDCA8, WDR82, FASN, VANGL1, PALB2, SMC4, TUBB6, NDC80,
YAF2, MRPL19, MCM5, ARHGEF5, ITGAE, BAZ1A, FGFBP1, CSK, GLOD4, TGFBR2, COL17A1, DBF4, MINDY1, GTSE1, TMEM267, XPO1, ERH, CDK6, SCRN1, NEK2, NETO2, PHF2, IFITM3, TMPO, NUCKS1,
MCRS1, CTAGE8, PTTG1, TSKU, PSMC6, CTDNEP1, MRPL23, FANCI, PCF11, ANP32E, EIF4E, YEATS4, NME1, MRPL15, PGAM4, ZNF274, TMSB4X, STAT6, CKS2, PPARG, SNRPE, NNT, ENOPH1, LRP10, PSMA3,
SNRPF, ARPP19, NCAPG2, CCDC59, KIF18A, GSTO1, PLOD3, PARP2, IDE, HDGFL3, CENPU, HERC6, KIF18B, MRPS2, FERMT1, MBNL1, COQ2, MTHFD1, NOC3L, SESN1, HNRNPH3, YKT6, PTGES3, MRPS16, CTPS2,
ERAP2, ANXA1, VRK1, KRT5, BANF1, SNRPA, PROCR, SPRY2, TDP1, PRDX4, CD320, TMX1, PPP3CC, AIMP1, REV1, PSMA4, HSPE1, RBM14-RBM4, GINS1, ERCC6L, MCM9, FLOT2, CCNB1, IFI16, PIMREG,
CLPX, GTPBP8, TIPIN, RPN1, GPSM2, TNIP1, CENPM, MMP14, RBX1, EIF5, CDC42SE1, PLP2, UTP20, SRSF3, NPM3, CMPK1, SLC39A1, RBMX, REEP5, DNAJC15, ECT2, S100A2, IL1A, MST1R, HNRNPA3,
SLC25A13, STAG2, MZT2B, SKA1, ANAPC1, APOBEC3C, AIMP2, EFHD2, SREK1, MTPAP, CLIP1, DCPS, SPRR1A, CDK7, SNRPG, S100A8, SOAT2, GNL3, LSM2, UCHL5, KRT6A, SNRPA1, RCN1, HNRNPK, FEN1,
SNRNP40, METTL4, IGFBP7, MIS18A, PPP4R1, SPRR1B, DSN1, SIAH2, PAICS, PFAS, MANEA, NCAPG, NDUFB2, PDLIM2, BORA, PDS5A, BARD1, DDX39A, UBE2E1, NAT10, MRPL24, SPAG5, DCLRE1A, CAPN2, METTL1,
TFDP1, BCHE, NDC1, BAG3, KANK1, CNOT9, ZWILCH, DTYMK, CKAP2, PHF11, PTPN9, PCNA, ARHGDIB, MARCHF7, NDUFC1, MAT2B, NUP54, RMI1, SENP6, GMFB, PLSCR1, CCT3, GUF1, SP3, SLC25A2,
RRM2, ANXA3, ERO1A, ARL6IP1, PPP2R2A, TXNDC9, PRMT1, IBTK, USP1, PLK4, HMGA2, NIP7, PTPN20, ZNF282, MRPL11, HMGN1, ESRP2, HNRNPDL, TMOD3, EMG1, MPZL2, TIMM23, HNRNPF, SMPD4, WDR12,
ZMYND11, CDK2AP1, HNRNPD, BMAL2, RYR1, IFRD2, FAM216A, ACOT2, ST20-MTHFS, UBE2D3, RPL36AL, PSMD14, HPRT1, C1GALT1C1, ST6GALNAC2, SYNCRIP, PLEK2, TRA2B, HAUS4, CNBP, IRF2, SERPINH1, LSM3, RPIA, HSPA8,
DKC1, AURKB, MAPK1IP1L, LSM5, EZH2, DPH2, DAZAP1, ASF1B, CCT4, PUS7L, GFUS, TRIP6, SEPTIN9, SRMS, CASC3, IVL, PRCC, PTMA, ENG, NOP14, DARS1, CENPE, CTPS1, SMNDC1, ALG5,
TLK1, GEMIN4, RPL39L, FBXO7, NOL8, MSL2, ARPC1B, PDSS1, TRMT11, JMJD1C, LAMB1, WDR74, COA3, LOC128966597, HMGN2, FIRRM, TSPAN6, G3BP1, RXYLT1, DDB2, SLC25A46, CBX5, B4GAT1, DTL, KIFC1,
CBFB, GADD45GIP1, ZCCHC10, HOXA7, NHP2, HOXA10-HOXA9, SFXN1, PRPS2, CUL1, SLC35D2, AKAP8, CDT1, PIR, BCAP29, METTL9, PPP2R1A, GMPPB, SPINK5, IFITM2, PDGFA, RCC1, ZBTB38, TIMM13, MRPL42, CENPN,
DONSON, WSB2, CRYZ, PA2G4, SRSF7, FABP4, PTPN3, YTHDF2, CTSC, ADGRE5, OIP5, FKBP11, GJB5, IMP4, MCM6, MATR3, MZT2A, TICAM1, SPCS3, TUBGCP4, ADCY7, MED28, TMEM33, RPP30, MRPL9,
OXCT1, PARPBP, SPTLC1, DSG3, TK1, PKP3, TMEM11, BCS1L, GTPBP6, NUP205, TMED3, TEAD4, DSG2, TFAM, CCDC88C, TJP2, TRIM22, SLTM, ATAD2B, AMMECR1, RAB33B, SPRR3, SINHCAF, CSE1L, RRM1,
CAPZA1, GINS2, ANKRD17, ADGRA3, ANP32A, AQP3, TNS2, CAPN15, C2CD5, PMS1, S100A10, WEE1, RRN3, FBXL4, LRIG1, SLIRP, NOL11, TRMT5, RAB27A, TASOR, GINS3, BCLAF1, PPP1R8, CASP3, CLCA2,
DUT, ZNF207, EOGT, TOP2B, ELOF1, RFC3, TSPAN14, UGGT1, ZKSCAN2, GPR87, CYREN, GCFC2, CCNF, TMA16, APOBEC3A_B, HOXB9, CBLL1, GEMIN2, UFC1, PON2, DDX54, SET, LSM6, RAPGEFL1, FKBP10,
ECPAS, THOC7, IPO7, INAVA, HACD2, MMADHC, PRMT5, KLF2, MDFIC, CDC123, UPP1, COL4A2, ADCY8, PRKAA1, GART, KRT13, NME4, SNUPN, LARP1, TMEM243, STX17, PTGES, DCAF17, LTBR, KCNK1,
RAB25, MSRA, AHSA1, ALCAM, NUP62, GALE, CCT7, GABPA, KDM3B, SLC3A2, TWF1, BHLHE40, AP2B1, VDAC1, HOXA10, PPA2, ERAL1, FNBP4, CNIH1, MRPS35, DHX15, CBX3, MCM10, IRX4, UCK2,
ETS2, CSTA, KRR1, RRAS2, IL1RN, TACC2, ZBTB35, NUDT1, BUB1, SMC5, POLR3E, ABL1, LOC102724594, GPN1, NEDD4, ELAC2, ACY1, ALDH1A3, CPSF6, MCM7, YARS1, IL18, BRIX1, SH3D19, PPIP5K2,
USP7, ELOVL1, IFIT5, JADE2, PHACTR2, SRP72, DNAJB14, NAA15, TNNI2, POMK, TIMCC, CENPF, SLC16A7, ANAPC10, INTS7, KPNA2, DDX60, MRPL35, VRK2, RBL1, BRCA1, GPD2, UBA3, SNRPD2, CDC25C,
CPNE3, TGFBI, RNPEP, PTER, HIRIP3, TMBIM1, VWF, SLK, PUM3, TCOF1, SUPT16H, ATAD2, NSD2, HNRNPR, PTK6, TTC19, DNMT1, REEP4, SPPL2A, LRRC41, NR3C1, PPIB, RAD51AP1, SELENOT, CAB39,
RAB5A, CCNC, SFRP1, ACKR1, PTPRZ1, THAP10, FKBP3, HDDC2, GSTT1, SLC43A3, SNX5, DNM1L, FASTKD2, S100A6, FASTKD1, MTMR2, PRKCH, LARP4, CCT6A, GGH, PMEPA1, CMTM6, PTBP3, S100A11, HAS2,
LYPLA1, PCBP1, NOAZFP, CTCF, NME2, LAMC1, USP3, TLR3, ATRIP, DDX56, SF3B3, YARS2, SEPHS1, DSC3, CHD9, SCYL3, HYAL2, PTPN13, COL4A1, HADH, PSMB10, MACROH2A2, RIOX2, RPA3, RBMS1,
ARHGAP11A, HEATR3, PPIC, POLR2D, TMPRSS11E, PLP1, REV3L, MGMT, COTL1, CDC25A, POLR3D, SLC27A2, MOGAT2, ZZZ3, PRPF19, YWHAH, EIF4G1, EXOSC9, CRCT1, TPBG, P2RY2, STATH, NCKAP1, RBM23, PLAC8,
TUBGCP3, ATIC, WTAP, TNKS2, SERPINB13, SMAD3, NPR2, LAMP5, MYH6, DUOX1, ARPC3, CD99, ADNP, GPX3, CNPY2, GTF3A, RANGRF, MYDGF, ARF6, JADE1, INTS6, TASOR2, TVP23B, ADRB2, WAPL,
GALNT12, CBR3, MAP3K6, KLF5, TAF9B, DDX28, RBM10, ARL6IP5, GNG12, UIMC1, CYCS, SH2D4A, MAT2A, PAXIP1, ZFX, ZC3H4, CEBPD, SPRR2B, LAMB3, AK6, TRIM68, LY6E, LYRM1, MCUB, UBXN8,
METTL8, EXOC5, SRP9, NDUFAF4, MPRIP, RFWD3, SLC9B2, SSBP1, DHFR, HMGB3, COL4A6, CDKN2AIP, MYO5C, HMGN4, CNIH4, PTBP1, MRPS33, HOPX, MRTO4, ORC6, HAUS7, TMPRSS11D, RBPMS, GNG10, LOC124905557,
MTHFD2, FUS, UBP1, UBE2K, RHCG, IMPDH2, CASD1, TOMM6, ACTR2, SULT2B1, SRPRB, PUS7, NUP42, USP12, TP53I3, EMC6, KAT2B, STOM, CTDSP1, IL36G, SLC25A32, SETD1B, BMPR1A, RHOA, TNIP2,
MTHFD2L, CCT8, TMED1, BAZ2B, GJB3, TXNDC15, TNPO1, GRID1, DNA2, INTS14, MYH2, UQCRFS1, SMYD5, POGK, RLIG1, TUBGCP5, MAGOHB, CST3, SUZ12, PLAGL1, RNPS1, SEC61A1, MCTS1, TPM3, TRAF4,
ARTN, MRPS18B, CUTC, KRCC1, JPT1, RBM7, NUDT15, REXO2, AHNAK, HIPK3, H2AX, CACYBP, MPDU1, PHC2, APPL1, BUB3, CCDC6, ABCB7, ATG3, HNRNPA1, EIF4ENIF1, RCC1L, LARP7, HINT1, PSMB5,
ZCCHC8, PRKAG2, RPP25, COX17, FBXO17, FAM111A, GABPB1, BRCC3, RBM3, WDR1, GSAP, DUS1L, KRT15, ING3, LAMTOR3, AUNIP, RAI1, TGM1, MEPCE, PTPN12, MRPL16, BTN3A2, NIPSNAP2, ELP5, RPAP3,
EPHA2, PRPF39, ASB9, HLA-DRB4, GIN1, ASAP2, ICE2, COX10, FADD, DECR1, SLC7A1, PCCB, DIAPH1, LY6D, S100A14, SLURP1, ABT1, BLOC1S1, PDIA3, RFC5, CXCL1, DDX50, CHTOP, PNPO, RRS1

Set: CRCGN015_MCF10A.TP53.M_24H:K08
trichostatin-a 3.33 um perturbation at 24 h in MCF10A.TP53.M (Carcinogenome)
